Organism: Mus musculus
Source: Enrichr library RNAseq Automatic GEO Signatures Mouse
Set type: genes differentially expressed between conditions of a GEO RNA-seq study

Up-regulated or higher (250):
Aamp, Aars1, Aars2, Abcc1, Abcc3, Abtb3, Adamts15, Adamtsl4, Adrm1, Aen, Afp, Ahcyl2, Ahdc1, Aldh18a1, Aldh1l2, Alpl, Ampd3, Amt, Asns, Atad3a, Atf4, Atf5, Atp13a1, Axin1, B3galnt2,
Blcap, Blvrb, Bmal1, Bop1, C2cd2l, Cad, Cbr3, Ccnjl, Cd14, Cdc42bpb, Cdk18, Cdk2ap2, Cep170b, Ckap4, Cluh, Cmklr1, Col13a1, Col4a1, Col4a2, Creld1, Creld2, Crip2, Cry1, Ctsz, Dapk1,
Ddx23, Ddx27, Dhx37, Dhx38, Dlgap4, Dtx4, Dvl1, E2f4, Ehbp1l1, Eif4ebp1, Eln, Emilin1, Eng, Ergic1, Esd, Fam124b, Fam167a, Fbl, Fbxl19, Fkbp2, Flii, Flnb, Flywch1, Foxk2, Gaa,
Gadd45g, Gas2l1, Gch1, Gcn1, Gfer, Git1, Glipr2, Gm13889, Gpatch4, Grb10, Gss, H13, Hdac6, Helz2, Hnrnpm, Hs6st1, Hspa5, Hyou1, Il34, Il4ra, Insyn1, Ints15, Ipo4, Isyna1, Itga3,
Itga7, Josd2, Kat2a, Kctd3, Kdm5c, Krt19, Krt7, Lama5, Lamc2, Leo1, Lhfpl2, Lman2, Lmnb2, Lmtk2, Lonp1, Lonrf3, Lrp8, Lrrc59, Mafg, Mafk, Mapk7, Mast2, Mettl1, Mllt1, Mthfd2,
Mthfr, Mvp, Mybbp1a, Myd88, Ncln, Nectin2, Neurl4, Nfe2l1, Nfil3, Nfkb2, Nfkbie, Nmt1, Noc4l, Nol6, Nolc1, Npas2, Nsfl1c, Nupr1, Opa3, Orai2, Pacs2, Parp3, Pcnx3, Pdcd11, Pdia6,
Pfas, Pgd, Phc2, Phgdh, Plec, Plod1, Plod3, Plxna1, Plxnb2, Pold2, Prkcsh, Psmc5, Psmd2, Psmd3, Ptbp1, Ptger1, Ptpn11, Rangap1, Rasl11a, Rcc2, Relb, Rem1, Rexo1, Rhbdf2, Rnps1,
Rrp12, Rrs1, Sbno2, Scd1, Sdf2l1, Sel1l3, Septin11, Serpina3n, Serpinh1, Sh3pxd2b, Shb, Shmt2, Shroom3, Slc25a25, Slc2a1, Slc39a1, Slc39a7, Slc45a3, Slc66a2, Slc6a9, Slc7a11, Slc7a5, Smarca4, Smg5, Smurf1,
Snx22, Spaar, Speer4c1, Sqstm1, Srf, Srm, Srprb, Srxn1, Stc2, Stk40, Strn4, Syde1, Taldo1, Tap2, Tapbp, Tars2, Tbcb, Tcof1, Tesk1, Tinagl1, Tjp3, Tlnrd1, Tmem171, Tnip1, Trabd,
Traf3, Trib3, Trim3, Trim46, Trim47, Trim8, Trmt61a, Tspan11, Tuba1c, Tubb2a, Tubb4b, Ube2g2, Uchl1, Unc119b, Usp10, Usp43, Usp5, Vav2, Vcp, Vill, Wdr46, Zbtb40, Zc3h18, Zdhhc18, Zfp335

Down-regulated or lower (250):
Ccdc160, Lgr6, Zfp938, Rp1, Gm10443, Star, Slc23a1, Bri3, Akr1c18, Cyp2a21-ps, Nptn, Tnfaip8, Smim8, Tsga10, Adamdec1, Six4, Paip2, Atp6-ps, Slc46a3, Myb, Dnah7a, Pih1d2, Osbpl6, Ppil6, Cetn4,
Gstm2, Six1, Mlf1, Stk33, mt-Nd3, Elapor1, Ankrd12, Zfp85, Gm5930, Extl2, Cfap57, Aldh1a7, Lpar3, Per3, Cyp39a1, Gm8213, Fhdc1, Cdkl5, Cckar, Bace2, Ift81, Gfra1, Hmgn2, Grem2, Atp6v1c2,
Wee1, Net1, Ear1, Otud1, Bmpr1b, Gpr155, Zfp157, Cep70, Fbxl13, Meig1, Scgb1c1, Cfap97, Dbp, Acp3, Cep57, Agr3, Ak7, 2010315B03Rik, Cldn8, Nat2, Nme5, Tmem232, Adam28, Gstk1, Tef,
Alas1, Zfp955a, Slc25a16, Lrrc23, Klhl38, Scaper, Dynlt3, Mycl, Unc79, Hs2st1, Agmo, Enpp5, Gm12695, Trim23, Lca5, Klhdc1, Zfp97, H3f3a, Kcnip4, 1700012B09Rik, Atp13a4, Dixdc1, Saxo6, Erlec1, Por,
Atp2b2, Efcab10, Emb, Nr2c1, Ranbp9, Cdkl1, Cdhr3, A830018L16Rik, Zfp810, Trpm7, Rac3, Il13ra1, Lrrc74b, Nr1d2, Fam161a, Zfp346, Lrriq1, Rnase6, Bbof1, Lrrn3, Vpreb3, Dnai7, Rsph14, Erln, Triqk,
Zfp119b, Hdac11, Snapin, Galnt5, Rassf9, Pik3ip1, Drc12, Cxxc4, D930020B18Rik, Tnn, Ciart, Aox3, Bhlhe41, Btc, Slc4a5, Cfap70, Gm14567, Zfp266, Cdc25b, Slc26a2, Il15, Rb1cc1, Cadm1, Cd55, Rnaseh2b,
Tex11, Cat, Gm2830, Stag2, Gnal, Cyp2a5, Rab17, Rpl22, Crb1, Irak1bp1, Pgm2l1, Ace2, 2210408I21Rik, Gnpda2, Zfp984, Gm15443, Ccdc162, Nt5e, Crbn, Ces2b, Zfp995, Mgat3, Ttc6, Rgs22, Wdr31,
Zfp799, Cdhr18, Dpp6, Gm9794, Snw1, mt-Nd6, Pts, Calml4, Wdr93, Tbcel, Btf3l4, Zfand1, CAAA01180111.1, GM10800, Gmnn, Zfp68, Pigp, Gm11771, Gpcpd1, Rab3gap1, Gm13456, Cxcl12, Drc3, Slc44a3, 1110059E24Rik,
RP24-447D19.3, Wls, mt-Atp6, Slf1, Gm5869, Scgb1a1, Ngef, Fam76a, Slc38a6, Naaladl2, Tnfsf15, Cfap157, Mnat1, Scgb3a2, Spa17, Slc16a7, Dnajb6, Ccdc39, Eno4, Atp6v1b1, Cyp4a12b, Hs6st2, Zfp763, Cyp2f2, Sec14l3,
Gm7247, Cfap69, Gm15427, Tbc1d23, Gpbp1l1, Edar, Itprid1, Herc3, Srpk2, S100g, Cldn10, Dynlrb2, Hacd4, Sult1d1, Tmem212, Nr1d1, Gm6136, Pls3, Creb5, Nanos1, Rpl35rt, Clxn, Zranb1, Tcf20, Slc23a2

Gene set: H1N1 H3N2 H5N1 Virus GSE98527 1
Study: GSE98527
